CPC019 A375 6H-BRD-K65366129-10.0
Homo sapiens, Enrichr library LINCS L1000 Chem Pert

Set type: genes differentially expressed after treatment with a drug or compound
Resource: https://clue.io/

Up-regulated or higher (21):
- ATN1 (atrophin 1)
- CENPQ (centromere protein Q)
- CEP68 (centrosomal protein 68)
- CHAC1 (ChaC glutathione specific gamma-glutamylcyclotransferase 1)
- CHRNG (cholinergic receptor nicotinic gamma subunit)
- CLU (clusterin)
- DMWD (DM1 locus, WD repeat containing)
- DTL (denticleless E3 ubiquitin protein ligase adapter)
- ENSA (endosulfine alpha)
- FBXO9 (F-box protein 9)
- GPATCH1 (G-patch domain containing 1)
- HAB1
- IPO9 (importin 9)
- JMJD7 (jumonji domain containing 7)
- KBTBD11 (kelch repeat and BTB domain containing 11)
- KRT31 (keratin 31)
- MAPKBP1 (mitogen-activated protein kinase binding protein 1)
- MIA2 (MIA SH3 domain ER export factor 2)
- POU3F2 (POU class 3 homeobox 2)
- YIPF1 (Yip1 domain family member 1)
- ZNF768 (zinc finger protein 768)

Down-regulated or lower (17):
- CACYBP (calcyclin binding protein)
- HADH (hydroxyacyl-CoA dehydrogenase)
- DUSP10 (dual specificity phosphatase 10)
- DPYD (dihydropyrimidine dehydrogenase)
- FAM120A (family with sequence similarity 120 member A)
- HCG4B (HLA complex group 4B)
- HNRNPL (heterogeneous nuclear ribonucleoprotein L)
- HLA-DMA (major histocompatibility complex, class II, DM alpha)
- CSNK1A1 (casein kinase 1 alpha 1)
- PCLAF (PCNA clamp associated factor)
- RRP1B (ribosomal RNA processing 1B)
- CREBBP (CREB binding lysine acetyltransferase)
- ACO2 (aconitase 2)
- SUGCT (succinyl-CoA:glutarate-CoA transferase)
- IFT81 (intraflagellar transport 81)
- SGCB (sarcoglycan beta)
- BMP7 (bone morphogenetic protein 7)
